Intracranial Aneurysm Sequencing Data GSE158558 1
Homo sapiens, Enrichr library RNAseq Automatic GEO Signatures Human

Study: GSE158558
Set type: genes differentially expressed between conditions of a GEO RNA-seq study

Up-regulated or higher (250):
ABCG1, ABI3, ABTB3, AC079325.6, ADAM28, ADCY7, ADGRE2, ADPGK, AIF1, ALDH3B1, AOAH, ARAP2, ARHGAP30, ARL4C, ARRDC5, BATF2, BTN3A1, C1orf162, C5AR1, C5AR2, CACNA2D4, CCL24, CCL7, CCM2, CCR1,
CCR5, CCRL2, CD14, CD1D, CD300A, CD300C, CD300E, CD300LB, CD300LF, CD53, CD86, CDCP1, CEACAM21, CGAS, CHST11, CIB1, CIMAP1B, CLIC1, CMTM7, CNPY3, COXFA4L3, CREM, CRYBG1, CTSD, CTSL,
CXCL16, CXCR4, CYRIB, CYTH1, CYTIP, DGKA, DOCK2, DOCK8, DOK1, DOK2, DUSP4, EDEM1, EPSTI1, EREG, F11R, FAM20A, FBP1, FCER1G, FCGR2B, FCGR2C, FCGR3A, FCRLB, FHAD1, GAB3, GALNT6,
GBP5, GGA2, GK, GNA13, GNA15, GPR84, GPRIN3, GRAMD1B, GRB2, GRN, GSAP, GVINP1, HAVCR2, HCLS1, HCST, HERC5, HLA-A, HMOX1, HOMER3, IFI30, IFIT1, IFIT2, IFIT3, IFITM10, IFNLR1,
IL10, IL10RA, IL10RB, IL1RN, IL7R, INPP5D, INSYN2B, IRAK1, IRF8, ISG15, ISG20, ITGA4, KCNAB2, KCNK13, KLHL6, LAIR1, LAPTM5, LCP2, LFNG, LILRB1, LILRB2, LILRB3, MACROH2A1, MARCO, METRNL,
MFSD12, MFSD2A, MGAT1, MICB, MMP19, MX2, MYD88, MYO1G, MYO9B, NABP1, NAGK, NCKAP1L, NETO2, NFKBID, NFKBIE, NKX6-1, OAS1, OAS2, OAS3, OLR1, PAG1, PARP12, PARP14, PARVG, PDE3B,
PHLDA1, PIK3AP1, PIK3CG, PIK3R5, PIK3R6, PILRA, PLAU, PLAUR, PLEKHO2, PNPLA6, PRDM1, PRR5L, PTAFR, PTGER2, PTK2B, PTPN6, RAB20, RCSD1, RENBP, RGS1, RHBDF2, RIPK3, RNASET2, RNF213, RP1-261D10.1,
RP11-180P8.4, RP11-295K3.1, RP4-576H24.2, RPS12P20, RSAD2, RUBCNL, RUNX1, RUNX2, RUNX3, SAMD9L, SAMSN1, SASH3, SAT1, SATB1, SCO2, SDS, SEPTIN6, SH3BP1, SIGLEC10, SIGLEC18P, SIGLEC7, SIGLEC9, SIPA1L1, SIRPA, SIRPB2,
SLA, SLC15A3, SLC16A10, SLC26A6, SLC37A2, SLC3A2, SLC43A2, SLC68A1, SNX10, SNX20, SP140, SRGN, ST14, ST8SIA4, STAT4, STX6, SUSD6, SYTL3, TAP1, TASL, TBC1D2, TBXAS1, TET3, TGFBI, THEMIS2,
TIMP1, TLR2, TMC6, TMEM106A, TMEM150B, TMEM51, TMIGD3, TNFRSF1B, TNFSF13B, TNFSF8, TOR4A, TRAF3IP3, TREM1, TRIM14, TRPM2, TYMP, TYROBP, UBASH3B, UNC93B1, VAV1, VAV3, WDFY4, WHRN, ZDHHC4P1, ZMYND15

Down-regulated or lower (250):
AASS, ABCA10, ABCA6, ABCA8, ABCC9, ABLIM1, ACOX2, ADAM33, ADGRA3, ADGRD1, ADH1B, AGL, AGTR1, AKAP6, ANGPTL2, ANK2, ANO2, AOX1, AR, ARHGEF37, BMP4, BOC, BTBD16, C14orf132, CADM2,
CAP2, CASQ2, CCDC85A, CCN5, CD34, CDO1, CDON, CFL2, CHRDL1, CILP, CKB, CNTFR, COX7A1, CPED1, CTDSPL, CTNNA3, CYP1A1, CYP4X1, CYP4Z1, CYP4Z2P, CYYR1, DCLK1, DES, DMD, DPT,
DYNC1I1, EBF1, EBF2, EBF3, ELAPOR2, EMX2, EPB41L5, EPM2A, F10, F8, FAM13C, FAM180B, FAT4, FGF10, FHL1, FHOD3, FIGN, FILIP1, FREM1, FUNDC2, FXYD1, FYCO1, FZD4, GALNT15, GDF10,
GFRA1, GHR, GIPC2, GLRB, GPC3, GPD1L, GRIA2, GSN, HADH, HAPLN2, HDAC9, HIF3A, HLF, HMCN2, HMGN2P15, HOXD8, HSPB3, HSPB6, IGF1, IL17D, IMMP2L, INMT-MINDY4, ITGB4, KCNIP3, KCNN3,
KCNQ4, KIAA0408, KIAA1671, LCN6, LDB2, LDB3, LGI4, LIFR, LIMCH1, LMX1A, LOC100421166, LONRF2, LRIG3, LRP5, LTBP4, MAB21L1, MAMDC2, MAOA, MEOX1, MEOX2, METAP1D, MFAP5, MN1, MT1X, MUSTN1,
MYO5C, MYOC, MYOM1, NDRG4, NEO1, NEURL1B, NEXN, NFIA, NFIB, NFIX, NLGN1, NOSTRIN, NPNT, NPR1, NR3C2, OSR2, PAIP2B, PALMD, PAPPA2, PBX1, PCDH20, PCDHB5, PDE2A, PDLIM3, PDZRN4,
PGM5, PI16, PLA2G2A, PLVAP, PODN, POPDC1, POU3F3, PPARGC1A, PPP1R12B, PPP1R9A, PRDX2, PRKAA2, PRR15, PRRT2, PRUNE2, PTPRD, RADIL, RAI2, RAMP2, RAPGEF3, RASSF9, RBM24, RCAN2, RDH5, REEP1,
RERG, RGS11, RIMS4, ROBO3, RP11-1110J8.1, RP11-346M5.1, RP11-358D17.1, RP11-415D17.1, RP11-731D1.1, RP11-795J1.2, RP11-815J4.6, RPL24P8, RRAD, RUNX1T1, RXRG, RYR3, SALL2, SCARA5, SCN7A, SCNN1B, SEMA6A, SEMA6D, SETBP1, SFRP1, SGCD,
SH3BGR, SHOX2, SLC10A6, SLC16A9, SLC1A7, SLC25A23, SLC25A27, SLC2A4, SLC66A1LP, SLCO2A1, SLCO5A1, SLITRK6, SLN, SMAD9, SOX5, SSPN, STARD9, STBD1, STOX2, STXBP6, SVEP1, SVIL, SYBU, SYNPO2, TACC2,
TBX15, TGFBR3, THSD1, TIMP4, TLE2, TMEM150C, TMEM8B, TMOD1, TNS2, TNXB, TPPP3, TRIL, TRIM2, TSPAN12, TSPAN7, TSPAN8, USP13, VIT, WIPF3, WNK2, WNT11, XG, ZFHX4, ZNF423, ZNF521
